# CPC006 HA1E 6H-mst- 312-11.1

Organism: Homo sapiens
Source: Enrichr library LINCS L1000 Chem Pert
Set type: genes differentially expressed after treatment with a drug or compound
Resource: https://clue.io/

Up-regulated or higher (51):
NKAPD1, CD300A, AASS, ST3GAL6, COLGALT2, ARHGAP19, APC, FLJ42627, GTF2H3, CASC3, GHR, ADH5, CYSLTR1, ERAL1, RARB, PMPCA, STIMATE, USP15, EPS8, JPT2, FOXG1, TFB2M, KCND2, GPC1, KIR2DS5,
TCP11L1, GADD45B, ITGB3, IFT122, PNLIPRP2, ITFG2, FGFR3, SLC75A1, FAM135A, KCNJ12, NR2F6, BIRC2, RRN3, PMP22, PHKA1, PAX4, FBLN5, NPBWR2, ANO10, LOC145678, BRAP, RFX5, GRN, DCK, ABCA4,
TANK

Down-regulated or lower (75):
- ADAMTS2 (ADAM metallopeptidase with thrombospondin type 1 motif 2)
- AIPL1 (AIP like 1 HSP90 co-chaperone)
- AKIRIN2-AS1
- AKR1A1 (aldo-keto reductase family 1 member A1)
- AMDHD2 (amidohydrolase domain containing 2)
- ANKRD36BP2 (ankyrin repeat domain 36B pseudogene 2)
- ANXA11 (annexin A11)
- APP (amyloid beta precursor protein)
- APPBP2 (amyloid beta precursor protein binding protein 2)
- ARHGAP25 (Rho GTPase activating protein 25)
- ARHGAP33 (Rho GTPase activating protein 33)
- ARHGDIB (Rho GDP dissociation inhibitor beta)
- ARHGEF40 (Rho guanine nucleotide exchange factor 40)
- ARMC8 (armadillo repeat containing 8)
- ASB1 (ankyrin repeat and SOCS box containing 1)
- ATG2A (autophagy related 2A)
- ATP5MJ (ATP synthase membrane subunit j)
- ATP6V1D (ATPase H+ transporting V1 subunit D)
- ATRAID (all-trans retinoic acid induced differentiation factor)
- BABAM2 (BRISC and BRCA1 A complex member 2)
- BEND5 (BEN domain containing 5)
- BTN3A1 (butyrophilin subfamily 3 member A1)
- CAD (carbamoyl-phosphate synthetase 2, aspartate transcarbamylase, and dihydroorotase)
- CAPNS1 (calpain small subunit 1)
- CC2D2B (coiled-coil and C2 domain containing 2B)
- CD47 (CD47 molecule)
- CFLAR (CASP8 and FADD like apoptosis regulator)
- CLEC7A (C-type lectin domain containing 7A)
- CNIH1 (cornichon family member 1)
- COA1 (cytochrome c oxidase assembly factor 1)
- COG7 (component of oligomeric golgi complex 7)
- COL4A6 (collagen type IV alpha 6 chain)
- COL5A1 (collagen type V alpha 1 chain)
- CROCCP3 (CROCC pseudogene 3)
- CSNK1E (casein kinase 1 epsilon)
- CUL4A (cullin 4A)
- CYP2A7 (cytochrome P450 family 2 subfamily A member 7)
- DAXX (death domain associated protein)
- DDX3X (DEAD-box helicase 3 X-linked)
- DEGS1 (delta 4-desaturase, sphingolipid 1)
- DNAH3 (dynein axonemal heavy chain 3)
- DNAJB6 (DnaJ heat shock protein family (Hsp40) member B6)
- DRAM1 (DNA damage regulated autophagy modulator 1)
- EDEM1 (ER degradation enhancing alpha-mannosidase like protein 1)
- EGFR (epidermal growth factor receptor)
- EIF5A (eukaryotic translation initiation factor 5A)
- FCAR (Fc alpha receptor)
- FGFR2 (fibroblast growth factor receptor 2)
- FPR3 (formyl peptide receptor 3)
- GPATCH3 (G-patch domain containing 3)
- GPR25 (G protein-coupled receptor 25)
- GRIN1 (glutamate ionotropic receptor NMDA type subunit 1)
- HBB (hemoglobin subunit beta)
- HROB (homologous recombination factor with OB-fold)
- HTATSF1 (HIV-1 Tat specific factor 1)
- ITGB5 (integrin subunit beta 5)
- LSR (lipolysis stimulated lipoprotein receptor)
- MAMLD1 (mastermind like domain containing 1)
- MAPKAPK2 (MAPK activated protein kinase 2)
- MYL9 (myosin light chain 9)
- NUS1P3 (NUS1 pseudogene 3)
- PAK1 (p21 (RAC1) activated kinase 1)
- PHKG2 (phosphorylase kinase catalytic subunit gamma 2)
- POLD4 (DNA polymerase delta 4, accessory subunit)
- PRUNE1 (prune exopolyphosphatase 1)
- PSMD9 (proteasome 26S subunit, non-ATPase 9)
- PSME2 (proteasome activator subunit 2)
- RECK (reversion inducing cysteine rich protein with kazal motifs)
- RPIA (ribose 5-phosphate isomerase A)
- RPN1 (ribophorin I)
- STAT5B (signal transducer and activator of transcription 5B)
- TFDP1 (transcription factor Dp-1)
- TP53BP1 (tumor protein p53 binding protein 1)
- UFM1 (ubiquitin fold modifier 1)
- VPS28 (VPS28 subunit of ESCRT-I)
